# CPC002 HA1E 6H-bay 11-7821-10.0

Organism: Homo sapiens
Source: Enrichr library LINCS L1000 Chem Pert
Set type: genes differentially expressed after treatment with a drug or compound
Resource: https://clue.io/

Up-regulated or higher (56):
- ABCD3 (ATP binding cassette subfamily D member 3)
- ACO2 (aconitase 2)
- ACTL7A (actin like 7A)
- ALDH3A2 (aldehyde dehydrogenase 3 family member A2)
- ANK2 (ankyrin 2)
- ATAD2 (ATPase family AAA domain containing 2)
- CALCRL (calcitonin receptor like receptor)
- CD247 (CD247 molecule)
- CEP104 (centrosomal protein 104)
- CIB2 (calcium and integrin binding family member 2)
- DCAF11 (DDB1 and CUL4 associated factor 11)
- DR1 (down-regulator of transcription 1)
- DTNB (dystrobrevin beta)
- DYSF (dysferlin)
- EHD2 (EH domain containing 2)
- EPS8 (EGFR pathway substrate 8, signaling adaptor)
- GNAI3 (G protein subunit alpha i3)
- HEMK1 (HemK methyltransferase 1, mitochondrial release factors N(5)-glutamine)
- HSPH1 (heat shock protein family H (Hsp110) member 1)
- HTR3A (5-hydroxytryptamine receptor 3A)
- IGHM (immunoglobulin heavy constant mu)
- ITGB3 (integrin subunit beta 3)
- KDR (kinase insert domain receptor)
- KIF18B (kinesin family member 18B)
- KIRREL1 (kirre like nephrin family adhesion molecule 1)
- LHX1 (LIM homeobox 1)
- LOX (lysyl oxidase)
- MAP2K2 (mitogen-activated protein kinase kinase 2)
- MEIS3P1 (Meis homeobox 3 pseudogene 1)
- MELK (maternal embryonic leucine zipper kinase)
- MT1G (metallothionein 1G)
- MTMR7 (myotubularin related protein 7)
- NBR1 (NBR1 autophagy cargo receptor)
- NCR3 (natural cytotoxicity triggering receptor 3)
- NFIB (nuclear factor I B)
- NPBWR2 (neuropeptides B and W receptor 2)
- NPM1 (nucleophosmin 1)
- NR2F6 (nuclear receptor subfamily 2 group F member 6)
- NRG1 (neuregulin 1)
- OGT (O-linked N-acetylglucosamine (GlcNAc) transferase)
- PMP22 (peripheral myelin protein 22)
- PMPCA (peptidase, mitochondrial processing subunit alpha)
- PNLIPRP2 (pancreatic lipase related protein 2 (gene/pseudogene))
- PPP6R1 (protein phosphatase 6 regulatory subunit 1)
- PTMA (prothymosin alpha)
- RARB (retinoic acid receptor beta)
- SMYD3 (SET and MYND domain containing 3)
- SPICE1 (spindle and centriole associated protein 1)
- ST3GAL6 (ST3 beta-galactoside alpha-2,3-sialyltransferase 6)
- STK10 (serine/threonine kinase 10)
- ZNF783 (zinc finger protein 783)
- ZNF79 (zinc finger protein 79)
- ZNHIT2 (zinc finger HIT-type containing 2)
- ZNHIT3 (zinc finger HIT-type containing 3)
- ZNHIT6 (zinc finger HIT-type containing 6)
- ZSCAN18 (zinc finger and SCAN domain containing 18)

Down-regulated or lower (41):
- ABCA5 (ATP binding cassette subfamily A member 5)
- ACAA1 (acetyl-CoA acyltransferase 1)
- ANO10 (anoctamin 10)
- AOX1 (aldehyde oxidase 1)
- AP4E1 (adaptor related protein complex 4 subunit epsilon 1)
- APOC1 (apolipoprotein C1)
- ARIH2 (ariadne RBR E3 ubiquitin protein ligase 2)
- ARL4C (ARF like GTPase 4C)
- ASAP3 (ArfGAP with SH3 domain, ankyrin repeat and PH domain 3)
- ATP2B2 (ATPase plasma membrane Ca2+ transporting 2)
- ATRAID (all-trans retinoic acid induced differentiation factor)
- C2 (complement C2)
- CACNA1D (calcium voltage-gated channel subunit alpha1 D)
- CACNA1I (calcium voltage-gated channel subunit alpha1 I)
- CACNB1 (calcium voltage-gated channel auxiliary subunit beta 1)
- CHN2 (chimerin 2)
- CNGB1 (cyclic nucleotide gated channel subunit beta 1)
- CPS1 (carbamoyl-phosphate synthase 1)
- CPS1-IT1 (CPS1 intronic transcript 1)
- CTAG2 (cancer/testis antigen 2)
- CYP2A7 (cytochrome P450 family 2 subfamily A member 7)
- DLK2 (delta like non-canonical Notch ligand 2)
- DRAM1 (DNA damage regulated autophagy modulator 1)
- EHBP1 (EH domain binding protein 1)
- EIF6 (eukaryotic translation initiation factor 6)
- ELF5 (E74 like ETS transcription factor 5)
- ERN1 (endoplasmic reticulum to nucleus signaling 1)
- FXYD5 (FXYD domain containing ion transport regulator 5)
- GTF2E2 (general transcription factor IIE subunit 2)
- HCN2 (hyperpolarization activated cyclic nucleotide gated potassium and sodium channel 2)
- JPT2 (Jupiter microtubule associated homolog 2)
- NALF2 (NALCN channel auxiliary factor 2)
- NUS1P3 (NUS1 pseudogene 3)
- OPLAH (5-oxoprolinase, ATP-hydrolysing)
- POLE2 (DNA polymerase epsilon 2, accessory subunit)
- POP4 (POP4 ribonuclease P/MRP subunit)
- RECK (reversion inducing cysteine rich protein with kazal motifs)
- SGCB (sarcoglycan beta)
- SMC4 (structural maintenance of chromosomes 4)
- STX4 (syntaxin 4)
- TP53BP1 (tumor protein p53 binding protein 1)
